Organism: Homo sapiens
Source: Harmonizome dataset LINCS L1000 CMAP Chemical Perturbation Consensus Signatures
Set type: small molecule perturbation
Association: gene-small molecule associations by differential expression of gene following small molecule perturbation
Measurement: gene expression by L1000 assay

Increased expression (177):
OSMR, KPLCE, IL37, RNF39, SHMT1, MAP4K1, MMP26, TIMP1, RPS27L, RELB, ZMAT3, MYDGF, CFI, LIMS3, TNFRSF10B, UTP11, MATN1, HNF1B, DNASE1L2, BPNT2, SEMA3B, HOXB7, ABCA12, LACTB2, IGF1,
TYMS, PIK3C2B, MBD2, CST6, TREX2, HTR2B, CCL2, TIMM17A, PRRG3, POM121L2, IL18, COPS8, HYAL1, MOXD1, LCE2B, NAP1L1, SLC35F6, TRAF1, PDE6G, REM1, SERPINA5, MEOX1, BAG1, CCL21, NNMT,
CDCA4, CLDN3, WNT7A, F2RL2, EPS8, CBR3, DYNLT3, MRPS15, SLC67A1-AS, SCCPDH, CNTFR, RARRES2, ACSM1, GPR153, TWSG1, RBBP8, CCL22, CDKN1A, KRT9, MYO1E, ZNF224, CD70, GRM4, CXCL14, ANKLE2,
EMX2, HTR3A, GJA3, CDSN, PSORS1C2, ERAP2, CNIH4, PRDM12, PHLDA3, MTFR1, PROS1, CCL19, MMP7, FAS, RBM3, TMEM176B, GDF10, ZNHIT3, MMP10, RHOC, CPSF6, DSC1, OSR2, OAS3, SEMA3G,
DMAC2L, F2R, SEPTIN2, CIDEA, SLC15A1, TMEM176A, GAS7, GPR15, ZNF264, DUSP14, TRIM22, TUBA8, AQP7, OVOL1, ALG5, ARHGEF5, IER3IP1, TPGS2, ZNF516, CYTH2, TMSB4Y, MIA, TMUB2, CHRNA9, TXNL4A,
PLAU, PAX2, KANK3, UBE2D2, GSN, PKLR, EGFR, SFRP1, ZNF652, BCL2L10, FBN1, HCG9, GGT5, NPIPB3, GGCT, HOXB1, HDAC11, DCPH1, DUSP11, SLC6A20, FASTKD3, ERN2, IBA57, LAMA2, PROCR,
TSPAN1, SS18, C22orf31, OGDHL, PRRG2, ITPRID2, PCDHB12, THBS2, SPAG4, CLDND1, FABP4, EMID1, NPPC, DPY19L1, BIRC3, METAP2, NFKB2, RASGRF1, SEPTIN8, POLR1B, CFH, TM2D1, SLC6A14, ABHD11, TGM5,
MOB3B, PGR

Decreased expression (244):
KIF5C, PDS5B, KIAA0586, TREM1, MIR600HG, WWOX, ZNF692, SCAPER, BCL11A, DPY19L2P2, FIG4, PADI4, EIPR1, EHD1, FUT9, HIC2, ZER1, MPP1, FAM184A, IGLL1, THADA, ACTR3B, SLC30A4, SLC7A5, GGA1,
HAUS6, MGAM, ZNF257, ZNF331, ADAM22, SLC15A2, KIF4A, RPL23AP7, DCAF17, PPM1E, TRIM24, PRDM2, ABCC10, SIDT1, ZNF813, ABAT, CERK, DGKB, ALMS1, MORF4L2, ZNF85, CENPE, LDLRAD4, CLCN4, KDM5B,
TSPOAP1, S100A12, S100A8, DGS2, ZNF117, B3GALT2, CKAP4, CASP9, YARS1, PHACTR1, TTC13, TMPRSS2, IDH1, ADM, APC, LIN28A, WASF1, ESRRG, KLHL23, DCX, CD177, SLITRK2, ZNF177, KCNH2, MBNL3,
RASGRP2, RRP12, LYPD3, ARHGEF9, TSPYL5, ATP11B, RRN3, XK, EDDM3A, PPP4R3B, PIAS4, SLITRK3, MTHFD2L, PCYOX1L, ANKRD13C-DT, CEACAM8, GYPE, EPS15L1, ZFX, ASMT, GPD1L, MPO, SLC22A4, GALK2, HMGN5,
DGKI, NSD2, PCNX4, SLC2A3, AFP, POFUT2, TAGLN, ZNF280D, HES1, NR3C2, TMEM127, SMC6, CAPN1, APBA2, CNGA3, CEP104, KCNAB1, INTS3, ADARB1, NACA2, LINC01278, GDI2, TDRD1, PHF21A, ENOX2,
RFPL3, OLFM4, SPINT2, TMSB15A, CACNA1A, ZNF208, ESM1, CRMP1, GYPA, SEMG1, PKD1, CHFR, ZNF287, PRTN3, ARHGAP26, ZCCHC2, ITGA8, ADGRA3, S100A9, KRT24, PWAR5, PFKP, KCNN2, PRC1, SEMG2,
BANP, MAGI2, ZNF254, GPR85, ARHGEF18, LBH, RBL1, OGFOD2, KARS1, CRISP3, RFPL2, GPM6A, DLGAP5, EPM2A, GTPBP1, POLE, FZD5, ZNF253, KRTAP5-9, NID2, ZNF107, MINAR1, KRT12, ALAS2, IAPP,
UBR2, BTBD8, PITX2, ERBB4, LMAN2L, SCMH1, ATAT1, CPED1, MINK1, SLC25A14, SLC14A1, BCL11B, QSOX1, P3H2, GFI1B, SYN3, CCDC81, NINJ2, AHSP, GCNT2, HSD17B6, NCAN, THRA, NCAM1, RAG2,
CLGN, CLEC5A, KIAA0408, ZNF571, SOX11, RIT2, FAAH, DLEU1, PPIA, PLA2G5, MAP1A, ACOX3, PTGES3, ZNF204P, PLAAT1, RABGAP1L, CA14, TPST2, TBC1D13, DESI1, KIF2C, SYCP1, SLC4A4, MAN1C1, PAPOLA,
KCNMB1, ABCA11P, ZNF276, ST13, EPHX2, KCNQ1, HAS1, PHOX2A, MTARC1, S100A7, RALGPS1, SH3GL2, FZD7, PIMREG, ZNF529, SLC20A2, AP3M2, SLC38A10, ADAM7

Gene list: BRD-K29458940
